Perturbed factor: RBM34 (DataSet_02_121)
Species: Homo sapiens
Database: KnockTF
Method: differential expression after knockdown or knockout of a transcription factor or cofactor; direction is not given

Most changed genes, in the source's order (500):
HECW2, ZNF385D, ZFP91-CNTF, CRISPLD1, RASGRP3, SIDT1, APBA1, DLEC1, ARHGAP8, ADAM8, MYLK3, PCDHAC2, CNDP1, RAB3C, PSORS1C1, CPM, PRR5L, P2RY6, LRRC70, ZNF521, COX6B2, OSBPL6, ANKRD44, OPRK1, BMPER,
SCUBE2, PCDHA11, ATP2C2, TLL2, LRRC36, ERBB4, ENAM, PTPRO, SPOCK1, JAM2, SCN5A, TNFRSF6B, PEDS1-UBE2V1, PHACTR1, PRSS30P, SAMD12, DISP3, C6orf141, LGR6, SATB1, ZFYVE28, GPR156, SLC17A8, RTL1, DKK3,
WIPF3, LINC02908, COL15A1, GNAO1, KANK3, HOXC10, REEP1, ADAM28, RAPGEF3, CIMAP1D, LSAMP, LOC100133920, RXFP4, MED12L, WFDC3, MCF2L2, TLX2, CHRNB4, TREM1, PTPRB, C20orf144, SNED1, USH1C, IRF4, HAPLN3,
ELMO1, ZFHX4, EYS, LAMA2, MDFIC, NAALADL2, PSG3, LILRA4, LOC284344, NSG2, IFI44L, ZNF880, APOLD1, CIITA, SPON1, IL15RA, CDHR1, CCDC110, EID3, SORCS3, NRXN2, NPR3, APC2, CHST5, SNORD22,
RGS11, LOC647323, FAM170A, ZNF418, FHL1, WIPF1, KIF1A, KIAA0319, PDX1, LYSMD2, FRMD1, CDC42EP3, CPA6, MFAP4, HES7, MAPK11, FXYD7, ADAMTS17, WNT9B, COL4A2, GPR161, DPEP2, NSUN7, TNFSF12-TNFSF13, ALOXE3,
IYD, CAPN9, FAM27C, ARHGAP23, SACK1E, CCDC116, C5AR1, VGF, OTC, SLC4A8, MYH7B, TYRP1, ASPHD2, EPHB2, NAV1, HTR2B, PI15, GOLGA6A, ALOX15, BCL6B, PARM1, B3GNT5, FOXL1, NFAM1, RTL9,
CCDC136, H1-4, SSBP2, TMEM232, DLGAP3, CCDC74A, CNGB1, WNT6, CPT1C, LAMP3, GLRB, CCDC62, MYO18B, TMEM266, LRFN4, SBK2, ZNF534, LRAT, LGALS4, ANOS1, HCN2, TRPS1, DISP2, GRIK4, CCDC74B,
SLC5A10, ABCA9, CABP1, ADRA1D, PCDHA9, HCST, SYNPR, TCEAL7, H2AC18, IL4I1, HTR1D, RLBP1, MAK, PPP1R1A, DPYS, BANK1, ACTG2, PSG1, DRD4, WNT7B, TMEM40, SPINT2, CLEC4M, TRIM54, FFAR2,
MYB, SYCE1L, CDH23, LILRA2, HBA1, CAMK2B, ESR1, KLHL4, IRF6, PMEPA1, TSKS, GAD1, FGF2, MMRN1, FBN2, ADPRH, SAMSN1, CLSTN2, TMEM200A, EML5, GARIN2, HPSE, SLCO2A1, GREM2, ZNF467,
DMBT1, BNIP5, ECT2L, RTL5, PKD1L3, PPIL6, PDZK1IP1, CC2D2B, VSX1, PSD, SLCO5A1, SLC49A3, CFHR1, HVCN1, CDH9, VWDE, POPDC2, IPCEF1, GDF1, TMEM132B, SNORA22, BCL2A1, MSMB, TMCC2, KNDC1,
EPSTI1, CD226, NTN3, PCDHGB7, LOC100507334, LOC100130950, IL18R1, SLIT2, CLMB, MAP2, KCNRG, CNGA1, H4C11, FAM174B, MYO3B, IL2RB, ALOX12, SFRP5, CBFA2T3, DPYSL5, SYT15, CTRB2, ARHGAP22, WNT10B, SHD,
MT1G, CLEC10A, INSIG1, LEMD1, RTN4R, KCNH2, GABRR2, TMPRSS4, WDR88, SLC34A3, GCGR, GBA3, PLP1, CD44, ARHGAP24, USP50, POLR2J2, PCDHGA5, CFAP157, GRIN1, ALOX12B, HCLS1, C9orf153, UGT2B15, SNORA40,
ME3, DNAJC5G, BHLHE41, CTSS, BEND6, NSD1, JSRP1, CCDC157, H2BC17, FAM89A, WT1, CD3D, LGALS9, MMP20, DNAH12, CTSF, RASGEF1A, INS-IGF2, CATSPER1, CNTD1, CALB2, ZNF35, UPP2, SLC45A4, TNFRSF1B,
SEZ6, CTNNA2, SIGLEC1, IGFALS, NEFH, OCA2, SFRP1, P2RX1, INPP4B, COL12A1, CFAP92, KIF17, NR4A3, TEX14, TRIM6, NCAN, MAP7, DGKB, PLCB2, RHBDL3, ANKRD53, ABCA12, CCDC144BP, GNA14, IGFN1,
MYOZ3, RASEF, PRKCB, GSDMA, BDKRB2, RSPH10B2, PKIA, TPPP, KSR2, SH3RF3, NKPD1, GPR88, EPHB3, ACP7, MC2R, SLC35F1, SAMD5, LCN8, KLRK1, CPEB1, POU5F2, LOC730668, TMEM92, ITGB7, ESPNP,
TRIM7, H2BC13, TSPAN32, VDR, PYGM, SSTR3, CCDC154, AMOTL1, MMP23B, HOXA7, NR4A2, TBC1D3B, CSMD3, RBM34, ETV1, ADCY4, FBXW10B, RPLP0P2, SHOX2, NR1I3, RETREG1, CORO6, ADAMTSL3, PTK6, PID1,
KCTD19, CTXN1, EGR3, C1QL4, CCR7, TEC, MYEOV, B3GNT7, BEST1, CHRDL2, PCDHGA2, ZIC5, SYPL2, LRTM2, B4GALNT2, LGALS7B, CLDN9, NOTCH3, SLC7A11, ACE2, ZNF415, AMHR2, CHD5, WLS, BTN1A1,
FSCN2, NKAIN2, SLC22A16, CAMK2A, VNN2, EXTL1, PGBD3, RIBC2, KLKB1, SLC4A1, LIPE, PTGS1, HCK, ST8SIA5, ARTN, IL1B, SOX15, GDPD2, NLRP12, ADORA1, RBPMS2, HJV, EVPLL, ECM2, DOCK9,
SLC12A8, AGR2, PARP8, CDC42EP5, PEX7, SLAMF9, IQSEC2, FHAD1, SLC25A48, NHERF4, MRAP, GRAMD1C, PRF1, SMARCD3, CUBN, GREB1L, CASQ1, CNTN4, ADAMTS9, FAM153A, HSPB7, ZNF320, PTPRN, USHBP1, RAG1,
CIMIP2A, GNAT2, ANXA1, HBE1, DRC3, IMMP1L, CYP11A1, CALML6, EIF4EBP3, SRI, SLC5A2, NOSTRIN, THSD7A, CACNA2D2, NOX1, CEBPE, SLC7A8, CD33, MAG, SELPLG, IRAG2, SASH3, FNDC11, LRRC56, FCRLB
